Gene set: Almonertinib (mesylate)_SW 900
Species: Homo sapiens
Database: Harmonizome dataset Tahoe Therapeutics Tahoe 100M Perturbation Atlas
Description: Almonertinib (mesylate) perturbation in SW 900 cell line (Tahoe Therapeutics)
Set type: drug perturbation
Association: gene-drug perturbation associations by differential expression of gene following drug perturbation
Measurement: gene expression by RNA-seq

Increased expression (100):
P4HB, HNRNPH1, STC2, HNRNPU, CALR, RPL26, HDGF, MYH9, NAP1L1, ZCCHC7, SUCO, AKAP9, HERC4, PRRC2C, PPP1R15B, SMAD3, TBC1D22A, LMNA, COG5, RPS3, SHB, TPR, GOLGA4, TMF1, RPL37A,
HIVEP2, CTBP2, ZMIZ1, TTC3, EEF1G, EXT1, SPTBN1, PPIG, RPS29, CD63, GIGYF2, RPS27, ITCH, ETV6, PNISR, TRIO, NACA, RPL18, RPS27A, TNS3, TPT1, RPL13A, NDEL1, HMGA1, POFUT4,
AFDN, AEBP2, BASP1, TNIP1, EEF1A1, PNN, TMEM165, VEGFA, MT2A, NEMF, EIF1, HNRNPR, PPP6R3, IRAK3, RPH3AL, EYA1, KDM3A, PPP1R15A, ARHGAP35, FAM193B, PICALM, GALNT2, RAI14, FAM20C, ZNF146,
PLPP6, SLC25A37, RPS6KC1, ZNF160, TOM1L2, AKAP10, CRIM1, SEPTIN9, GANAB, TIAL1, RPL36, DCAF6, RPL23, ARHGEF10, RPS8, LMAN2, CNOT1, DIDO1, SFPQ, HNRNPA1, ZNF638, TM9SF2, NUMA1, UBR4, PDCD6

Decreased expression (100):
- GAPDH (glyceraldehyde-3-phosphate dehydrogenase)
- PTGS2 (prostaglandin-endoperoxide synthase 2)
- FTH1 (ferritin heavy chain 1)
- FTL (ferritin light chain)
- YWHAZ (tyrosine 3-monooxygenase/tryptophan 5-monooxygenase activation protein zeta)
- HSP90AA1 (heat shock protein 90 alpha family class A member 1)
- FN1 (fibronectin 1)
- CXCL8 (C-X-C motif chemokine ligand 8)
- ASPH (aspartate beta-hydroxylase)
- MAP1B (microtubule associated protein 1B)
- VIM (vimentin)
- PHLDA1 (pleckstrin homology like domain family A member 1)
- ITGA2 (integrin subunit alpha 2)
- PLIN2 (perilipin 2)
- RTN4 (reticulon 4)
- ERO1A (endoplasmic reticulum oxidoreductase 1 alpha)
- NDRG1 (N-myc downstream regulated 1)
- RBPJ (recombination signal binding protein for immunoglobulin kappa J region)
- OSMR (oncostatin M receptor)
- SEPTIN7 (septin 7)
- NRP1 (neuropilin 1)
- ZC3HAV1 (zinc finger CCCH-type containing, antiviral 1)
- VCL (vinculin)
- CYP1B1 (cytochrome P450 family 1 subfamily B member 1)
- SCD (stearoyl-CoA desaturase)
- STAT1 (signal transducer and activator of transcription 1)
- MAP4K4 (mitogen-activated protein kinase kinase kinase kinase 4)
- NFE2L2 (NFE2 like bZIP transcription factor 2)
- IL6ST (interleukin 6 cytokine family signal transducer)
- ETV1 (ETS variant transcription factor 1)
- PDIA3 (protein disulfide isomerase family A member 3)
- NUCKS1 (nuclear casein kinase and cyclin dependent kinase substrate 1)
- LOC112694756 (uncharaterized LOC112694756)
- ATP2B1 (ATPase plasma membrane Ca2+ transporting 1)
- CENPF (centromere protein F)
- PABPC1 (poly(A) binding protein cytoplasmic 1)
- PARP14 (poly(ADP-ribose) polymerase family member 14)
- NRG1 (neuregulin 1)
- HMGA2 (high mobility group AT-hook 2)
- TOP1 (DNA topoisomerase I)
- IER3 (immediate early response 3)
- HSPD1 (heat shock protein family D (Hsp60) member 1)
- DCBLD2 (discoidin, CUB and LCCL domain containing 2)
- PDE4D (phosphodiesterase 4D)
- CD55 (CD55 molecule (Cromer blood group))
- NAMPT (nicotinamide phosphoribosyltransferase)
- ABCA1 (ATP binding cassette subfamily A member 1)
- CANX (calnexin)
- HSP90AB1 (heat shock protein 90 alpha family class B member 1)
- RPS6 (ribosomal protein S6)
- RPLP1 (ribosomal protein lateral stalk subunit P1)
- ITGA1 (integrin subunit alpha 1)
- SPRED2 (sprouty related EVH1 domain containing 2)
- MATR3 (matrin 3)
- AHR (aryl hydrocarbon receptor)
- HSPA5 (heat shock protein family A (Hsp70) member 5)
- PLEKHB2 (pleckstrin homology domain containing B2)
- IFI16 (interferon gamma inducible protein 16)
- CALM1 (calmodulin 1)
- PKM (pyruvate kinase M1/2)
- PAFAH1B1 (platelet activating factor acetylhydrolase 1b regulatory subunit 1)
- IFI27 (interferon alpha inducible protein 27)
- NPC1 (NPC intracellular cholesterol transporter 1)
- ITGB1 (integrin subunit beta 1)
- ACTR3 (actin related protein 3)
- TOP2A (DNA topoisomerase II alpha)
- HSP90B1 (heat shock protein 90 beta family member 1)
- TXNRD1 (thioredoxin reductase 1)
- SLC20A1 (solute carrier family 20 member 1)
- KMT2E (lysine methyltransferase 2E (inactive))
- TAX1BP1 (Tax1 binding protein 1)
- RAB7A (RAB7A, member RAS oncogene family)
- TPM4 (tropomyosin 4)
- GNAS (GNAS complex locus)
- PTK2 (protein tyrosine kinase 2)
- ANXA2 (annexin A2)
- RIOK3 (RIO kinase 3)
- ALCAM (activated leukocyte cell adhesion molecule)
- EGR1 (early growth response 1)
- IRF2BP2 (interferon regulatory factor 2 binding protein 2)
- TSC22D2 (TSC22 domain family member 2)
- ACBD3 (acyl-CoA binding domain containing 3)
- CBX3 (chromobox 3)
- TMBIM6 (transmembrane BAX inhibitor motif containing 6)
- RPLP0 (ribosomal protein lateral stalk subunit P0)
- TJP1 (tight junction protein 1)
- TANC2 (tetratricopeptide repeat, ankyrin repeat and coiled-coil containing 2)
- RASSF8 (Ras association domain family member 8)
- ELL2 (elongation factor for RNA polymerase II 2)
- EZR (ezrin)
- RPL12 (ribosomal protein L12)
- MDM2 (MDM2 proto-oncogene)
- ARID2 (AT-rich interaction domain 2)
- PTBP3 (polypyrimidine tract binding protein 3)
- PLCB1 (phospholipase C beta 1)
- SYT1 (synaptotagmin 1)
- RYBP (RING1 and YY1 binding protein)
- BNIP3L (BCL2 interacting protein 3 like)
- AFF4 (ALF transcription elongation factor 4)
- PTPN12 (protein tyrosine phosphatase non-receptor type 12)
